Kdm2b OE mouse GSE34691 sample 607
Mus musculus, Enrichr library Gene Perturbations from GEO

Study: GSE34691
Set type: genes differentially expressed after knockdown, knockout, mutation or overexpression of the named gene
Resource: http://www.ncbi.nlm.nih.gov/geo/

Up-regulated or higher (345):
Arrdc4, Mir199a-2, Sulf2, Gsta4, Kyat1, Slc6a9, Gss, Snord49a, Scube3, Kank3, Dync2li1, Lxn, Slc46a1, Aldh3b1, Vldlr, Tbc1d32, Ca6, Ablim1, S100a6, Gsta1, Sesn2, Gabarapl1, Actn3, Mnd1, Slc5a3,
Pck2, Cdk19, Fmod, Eml2, Fzd8, Dap3, Syt12, S1pr3, Chst1, Cdkn2b, Ifitm6, Smpd2, Cpt2, Nupr1, Cavin4, Stmn2, E2f5, Ypel3, Nat9, Pfn2, Akip1, Clip4, Egr1, Igfbp4, Etfdh,
Wdr45, Tgm5, Tmco4, Csad, Ttc3, Eva1b, Prl2c3, Medag, Crabp2, Tmem53, Clec11a, Acad11, Tmt1a3, Iqcb1, H2-T10, Ccl2, Dgka, Nlrp2, Pcbp3, Mmp28, Aoc3, Cd74, Fbxl6, Il18, Tmem134,
Acad10, Echdc3, Arhgef9, Ccl7, Dubr, Bbx, Cda, Irf1, Arhgef19, Rbis, Slc16a4, Dsel, Nfkb2, Qtrt2, Emb, C3, Mrps6, Thbs2, Slc5a7, Snord49b, Ifit1, Zcchc3, Tgfbi, Tst, Igsf10,
Plekhg4, Emilin1, Pink1, Abca5, Mt1, Enpp4, Errfi1, Slc43a3, Gbe1, Eda2r, Spon2, Khdrbs3, Caps2, Ccl5, Tcp11l2, Gem, Pfkl, Ptges3l, Penk, Acsf2, Postn, Cxcl10, Pctp, Psme2b, Ca12,
Ttll1, Mme, Mt2, Abcd2, Cotl1, Mapkapk3, Dvl2, Cth, Exosc5, Cryzl1, Ak1, Dhrs7, Fetub, Nmi, Cyb5r1, A430005L14Rik, Map2k6, Oma1, Kcnj2, Hacl1, Ift122, Psme2, Il13ra1, Ddt, Tars2,
Hddc3, Il1r1, Arxes2, Snx15, Otor, Wdr31, Fsd1, Decr1, Phykpl, Lbp, Abtb1, Mir19b-1, Cdk5rap3, Adam8, Ppbp, Cryl1, Retsat, Ifi44, Csrp2, Ifi27, Ndn, Krtcap2, Mmp9, Irgm1, Tgtp1,
Apobec1, Zcwpw1, Thbs3, Rab7b, Matn2, Crip1, Gsta5, Txnip, G530011O06Rik, Zfand1, Itga11, Trim12c, Ifngr2, Mlh3, Inpp5k, Apol11b, Pex11a, Ank, Mir92-1, Plcb3, Ets2, Arhgef6, Abcd1, Ifi35, Sesn1,
Aspn, Lgals9, Serf1, Ccdc191, Ca13, Kptn, Xist, Gata6, Glt8d2, Slc18b1, Sfrp2, Kyat3, Pycr1, Acp6, Klhl22, Edil3, Zfp518a, Blvrb, Akr1b10, Nfkbie, Il18rap, Pcx, Sclt1, Plat, Narf,
Abi3bp, Tnfaip2, Rangrf, Tmem176a, Rab27b, Ephb6, Il1rl1, Rigi, Perp, Ripk3, Samd9l, Miga1, Kdm7a, Aplf, Cthrc1, Lrrcc1, Gjb2, F8, Arhgef2, Tes, Zswim7, Clk2, Cd47, Hgf, Acadm,
Get1, Tmem176b, Thop1, TAZ, Fam229b, Prune2, Miso1, Sh3d19, H2-T22, Has2, Eif5a2, Rab3il1, Bckdha, Hebp2, Pold4, Afap1l2, Tlr2, Col3a1, Mir18, Naxe, Osr1, Apol9b, Neto2, Casp6, Aldh6a1,
Malat1, Cyp4f13, Lgr4, Il7, Slc26a2, Trim30a, Lamtor2, Alms1, Nqo1, Tcim, Acy3, Eola1, G6pc3, Rrad, Angpt1, Hey1, Urod, Mpg, Cirbp, Trib3, Trp53inp1, Plxna3, Gas2, Pbxip1, Asah2,
Lama2, Naaa, Hacl2, Bphl, Myo1b, Dysf, Eefsec, Anxa8, Cbr3, Blnk, Pla2g7, Psme1, Ppp1r13b, Elovl7, Nsun3, Anpep, Slc7a11, Ptn, Manba, Acot2, Kiz, Lynx1, Mir20a, Serpinb1a, Aqp1,
Cx3cl1, Sar1b, Ifi202b, Aldh1l2, Tapbp, Lrrc4c, S100a13, Usp33, Olfml3, Casp4, Vamp8, Ecm1, Mrc2, H1f1, Prelid2, Rap2b, Id3, S100a16, Cbr2, Scn3a

Down-regulated or lower (255):
1110059G10Rik, 1700049E17Rik1, 2610524H06Rik, 2900026A02Rik, 3830403N18Rik, 4930486L24Rik, 4930519F16Rik, 9930111J21Rik2, Abcb10, Adamtsl5, Adgra2, Adgrf5, Adm, Aff3, Akap12, Akr1c12, Akr1c13, Akr1c14, Ang, Anp32-ps, Ap1s2, Apcdd1, Arhgap24, Arhgdib, Armcx1,
Arxes1, Atp6ap2, Atrnl1, Baiap2l1, BC025446, Bend6, Bhlhe41, Bicd2, Bmp2k, Bmper, Brinp1, Btbd3, C1galt1, Cap2, Capn6, Carns1, Ccn2, Cd109, Cdh13, Cdh2, Cdyl2, Ces1g, Cgnl1, Chek1, Chn1,
Chst2, Chst7, Cited1, Clptm1l, Cnpy3, Col11a1, Col12a1, Col2a1, Colec10, Copa, Cpeb2, Crim1, Cspg4, Ctsl, Cyp2c55, Ddhd1, Dennd5b, Dipk1a, Dkk2, Dlk2, Dusp1, Dusp16, Dusp3, Dusp6, Dynlt2b,
Ebf1, Edn1, Efna5, Efnb2, Endod1, Enpp2, Epha4, Eps8, Ermp1, Etv1, Fahd1, Fam20c, Fam43a, Fat1, Fbxw17, Fgf9, Flt1, Foxc2, Foxn3, Fst, Fxyd5, Fyb2, Galc, Garin1b, Gask1b,
Gm5431, Gm8267, Gnao1, Gnl3l, Gpnmb, Hexa, Ica1, Idi1, Ier3, Ifit2, Inhbb, Insig1, Kat2b, Kdm2b, Klhl2, Krt19, Lama5, Layn, Lbh, Lcorl, Ldlr, Lipg, Lmtk2, Loxl1, Lpin3,
Lpl, Lrch2, Lrrc1, Lrrc8b, Ltbp2, Ly6f, Lyset, Fez1, Maff, Man1a, Mapre2, Mboat2, Mcam, Mesd, Mfap3l, Mfsd2a, Mgp, Micu3, Mindy3, Mkrn3, Mogat2, Mospd2, Mpp7, Msmo1, Mthfd2l,
Mtus1, Mydgf, Naf1, Nap1l2, Nectin2, Nedd9, Neo1, Nid2, Nox4, Npy1r, Tec, Nt5e, Ogfrl1, Otud1, Oxsr1, Parm1, Pbk, Pcdhb22, Pcolce2, Pdgfb, Pdgfd, Pdia5, Peak1, Pfkp, Piezo2,
Pknox2, Plcb4, Plod3, Pole2, Prex2, Prickle1, Prr5l, Prss35, Psmd10, Ptchd4, Ptprg, Ptprm, Pxdc1, Pxk, Rasa2, Rassf1, Rgs2, Rgs4, Rhag, Rnf128, Robo1, Rps6ka5, Rrm2, Runx1t1, Sc5d,
Scara3, Scarb2, Sema3b, Sema3c, Serinc5, Serpinb9b, Serpine1, Spp1, Sh3rf2, Siglecg, Sinhcaf, Slc1a6, Slc6a17, Slco1a5, Slfn4, Slit2, Smoc2, Xdh, Sort1, Srd5a1, St6gal1, Stc2, Synpr, Tagln3, Tent5d,
Tfpi, Tgfb2, Tifa, Tll1, Tmed3, Tmem171, Tmem181c-ps, Tmem267, Tmem60, Tnc, Tnfrsf21, Tnfrsf23, Trpc1, Tslp, Ttc9, Tuba4a, Txndc12, Txndc16, Ubqln2, Uchl1, Usp49, Vav3, Vegfc, Wnt5a, Xlr,
Zdhhc2, Zfp345, Zfp367, Zfp521, Zhx2
